Organism: Rattus norvegicus
Source: Enrichr library DrugMatrix
Set type: genes differentially expressed in rat or human cells and tissues after a compound
Resource: https://ntp.niehs.nih.gov/drugmatrix/

Up-regulated or higher (297):
Vps51, Lyplal1, Dmgdh, Atad1, Cebpd, Rnf5, Picalm, Uqcrh, Slc25a45, Cxcl12, Ptgr2, Clp1, Cd53, Tprkb, Canx, Umod, Anp32a, Slc25a30, Osgin1, Epcam, Adamts1, Sult1c2a, LOC685548, Fxyd2, Atp5pb,
Egr1, Ctsl, Eci3, Micos10, Gatm, Tsc22d4, Bri3, Tmed2, Ak3, Nme2, Klf4, Rps8, Stat1, Iah1, Hsbp1, Atp5f1a, Lamp2, Thada, Ndufa3, Ctdsp1, Pck1, Depp1, Slco1a1, Rab5if, Tbc1d14,
Nr0b2, Txnip, Zfp36, Snx5, Src, Arl6ip5, Psme3, LOC100910973, Wwc2, Coprs, Atp5mf, Btg2, Dusp5, Dusp7, Rpl23, Lsm14a, Slc4a4, G0s2, Upb1, Copg1, Gstp1, Cxxc5, Uqcrc2, Ntmt1, Atp5f1c,
Cyp4f6, Lamp1, Cmbl, Tomm22, Atrnl1, Id3, Prdx1, Pcbp1, Psph, Tagln2, Rps11, Pnrc1, Rab11b, Cycs, Smim14, Junb, Popdc2, RT1-Da, Agxt2, Ndufaf8, Cela1, Dgkg, Mgp, Zfp36l1, Bmp4,
Espn, Bag3, RT1-DMb, Gclc, Rexo2, Crat, Rps15, Egf, Msrb1, Ddit4l, Prlr, Tmed9, Acaa2, Hnmt, Ndufb7, Lactb2, Gadd45a, Atf3, Prelid1, Unc5a, Echs1, Mrps35, Lypla1, Emc3, Pacsin2,
Gdi2, Acta2, Kctd6, Sdhb, Lyz2, Pdk2, Trappc1, RGD1564906, Bpnt1, Tsc22d1, Folr1, Cul3, Abcb6, Aadat, Igsf11, Bkgd, Id2, H1f0, Ywhah, Slc31a1, Rbm3, F3, Slc25a25, C7h8orf82, Vmp1,
Maf, Hadh, Atp5f1d, Slc27a2, Cdc50a, Ube2b, Acsl3, Psme2, Isg20l1, Nlrp6, Plau, Tyrobp, Kmo, Rhoa, Sumo3, Rpl10a, Pnpla2, Acox1, Adi1, Chdh, Inpp5f, Clta, Vegfa, Slc6a8, Khk,
Grn, Tacr1, Arid2, Klc1, Slc25a4, Ybx1, Zbtb7a, Slc3a2, Thnsl2, Cisd1, Rtl8a, Slc37a4, Sod2, Atp5mc1, Clic4, Hibadh, UGT1A6, Ddc, Itgb1, Baat, Sik1, Cd74, Crtap, Fcgr3a, Adora3,
Paics, Elovl1, Babam2, Acadl, Dhtkd1, Slc22a5, Tspan3, Rufy1, Nnt, Hmga2, Cpq, Rnasek, Ppp2ca, Atp6v0b, RGD1561181, Ak4, Kank1, Rps17, Gucy1b2, HIST1H4B, Chd1l, Aif1, Chpt1, Spp1, Jun,
Mrpl16, C13h1orf115, Agtrap, Akr7a3, Anapc11, Ier2, Mpc1, Ppm1b, Slco1a8, Id1, Prxl2b, Pabir1, Sypl1, Rad23b, Ppargc1a, Slc25a3, Ehd1, Acsl1, Smagp, Psme1, Dpys, Suclg1, Ifrd1, Inhbe, Tmcc2,
Rgs2, Isoc2b, Gsta2, Gldc, Mogs, Abhd17c, Cd63, Mrps23, Cox5a, Eif3g, Stard7, Bud31, Galnt2, Slc7a7, Tmbim6, Aldh6a1, C1qbp, Ccl6, Araf, Mdh2, Apcs, Kgd4, Idh3g, Fbp1, Mdh1,
Slc16a1, Rpsa, Fos, Ndrg1, Plekhb2, Hand1, Col6a3, Wdr83os, Nit1, Dcn, Gem, Stx7, Ndufs2, Ggh, Ca2, Grhpr, Ndufa5, Scrn2, Tomm20, Ldhb, Mif, Palm2akap2

Down-regulated or lower (303):
Abcf1, Acly, Acsl4, Acsm2, Acss2, Acy1, Adss2, Akr1b1, Akt1, Akt2, Alas2, Aldh3a2, Amfr, Ammecr1l, Anapc5, Ankrd10, Ankrd13c, Anpep, Anxa1, Apoo, Arf4, Atp1b1, Atp1b3, Atp5mc2, Atp5mc3,
Atp5po, Atp6ap2, Atp6v0e2, Atp6v1a, Banf1, Bcas2, Bsg, Btf3, C18h18orf32, Calb1, Calm2, Calm3, Calml4, Cavin3, Ccni, Ccnl1, Cdh1, Ces1c, Cggbp1, Chmp5, Churc1, Ciapin1, Clcnka, Clk4, Cnn3,
Col18a1, Col4a5, Comt, Copa, Cope, Cops4, Cops9, Copz1, Cox7a2l, Cox7b, Cryab, Cryz, Cstb, Cubn, Cx3cl1, Cyp2e1, Dab2ip, Dao, Dcxr, Defb1, Dio1, Dlc1, Dohh, Dpp4, Dpp7,
Dus1l, Dusp3, Dync1li2, Dynll1, Eef2, Eif4e, Eif5, Eln, Emcn, Enpep, Ephx2, Esd, Etnk1, Faap24, Fam91a1, Fam98b, Fbln5, Fbxo9, Fem1b, Fhl1, Flna, Fmo3, Fth1, Furin, G6pc1,
Gabarap, Galnt11, Gamt, Gc, Glod5, Glul, Glyatl2, Gnb1, Gpha2, Gpn1, Gpx3, Grem1, Gsta3, Gstt3, Hadhb, Hao2, Herpud1, Higd2a, Hipk1, Hnrnpm, Hoga1, Hsd11b2, Hspa4, Hspa5, Hspa8,
Ibsp, Ifngr1, Igfbp3, Igfbp5, Immt, Inmt, Isyna1, Itm2c, Jade1, Kcna2, Kiaa1191, Klc4, Klf15, Klk1b3, Pnp, L1cam, Lage3, Lamtor1, Laptm4b, Ldha, Ldhal1, LOC690109, Lrp2, Lrpap1, Ltbp4,
Macrod1, Macroh2a1, Mal2, Map3k12, Mavs, Mccc1, Mcee, Mgat4b, Mllt6, Mrfap1, Mrpl28, Mrpl52, Mrpl53, Mrps24, Myh9, Nap1l4, Nat8f3, Naxd, Ncbp1, Ndufb11, Nedd8, Nfe2l2, Nid2, Nit2, Nlgn2,
Nrep, Nudt18, Nudt4, Nudt7, Nxt1, Oplah, Pacc1, Park7, Pawr, Pcca, Pdcd6ip, Pdia3, Pfdn5, Pgam1, Phpt1, Pitpnb, Pklr, Plac8, Plat, Plod2, Pole4, Ppp1r18, Ppp2cb, Prdx2, Prph,
Prps1, Psma4, Psmb3, Psmd2, Ptcd3, Pttg1ip, Puf60, Pum2, Pyroxd2, Rab29, Rack1, Raly, Ran, Ranbp1, Rbbp7, Rbis, Rere, Resf1, Rhoc, Rida, Rmnd5a, Rnf130, Rnf19a, Rpl10, Rpl6,
Rps19, Rps20, Rps6, Rrp7a, S100a1, S100a16, S100a4, Samm50, Sar1b, Sdcbp, Sdhd, Selenof, Selenoh, Selenop, Serbp1, Serp1, Sgta, Sike1, Slc12a7, Slc22a12, Slc25a10, Slc2a5, Slc3a1, Slc6a18, Smad5,
Smpd1, Snn, Snw1, Snx3, Sod1, Son, Spp2, Sptbn1, Srsf5, St3gal6, Stmn1, Stmp1, Sub1, Sult1a1, Tacstd2, Taf13, Tbca, Tff3, Timm13, Tln1, Tln2, Tmed7, Tmem134, Tmem14c, Tmem223,
Tmem51, Tmpo, Tnfsf12, Tns1, Tprg1l, Tpt1, Tram1, Tst, Tubb4b, Txn1, Uba2, Ubl3, Ubxn6, Ugp2, Urod, Uso1, Usp5, Vdac3, Washc3, Wbp2, Wdr1, Wfdc2, Wsb2, Xylb, Ythdf1,
Ythdf3, Zfand6, Zfx

Gene list: Trichloroethylene-1230 mg/kg in CMC-Rat-Kidney-1d
